Organism: Homo sapiens
Source: Harmonizome dataset Carcinogenome Chemical Perturbation Carcinogenicity Signatures
Set type: small molecule perturbation
Association: gene-small molecule perturbation associations by differential expression of gene following small molecule perturbation
Measurement: gene expression by L1000 assay

Increased expression (19):
WIF1, SPAG4, SNAP25, EVL, TSEN2, MEF2C, IDE, CDCA4, SLC1A4, NSG2, CNRIP1, KDM5D, TPD52L2, EDEM1, COX6C, NEFL, SQOR, ATP5F1B, EIF1AY

Decreased expression (26):
- TIMM9 (translocase of inner mitochondrial membrane 9)
- GDF15 (growth differentiation factor 15)
- HACD3 (3-hydroxyacyl-CoA dehydratase 3)
- UFM1 (ubiquitin fold modifier 1)
- MRPS2 (mitochondrial ribosomal protein S2)
- SLC35F2 (solute carrier family 35 member F2)
- HMG20B (high mobility group 20B)
- MSN (moesin)
- DHRS7 (dehydrogenase/reductase 7)
- PCNA (proliferating cell nuclear antigen)
- DNAJA3 (DnaJ heat shock protein family (Hsp40) member A3)
- COG2 (component of oligomeric golgi complex 2)
- DPP4 (dipeptidyl peptidase 4)
- HTRA1 (HtrA serine peptidase 1)
- PES1 (pescadillo ribosomal biogenesis factor 1)
- KDM5C (lysine demethylase 5C)
- TSC1 (TSC complex subunit 1)
- COQ4 (coenzyme Q4)
- PPP1R26 (protein phosphatase 1 regulatory subunit 26)
- NSFL1C (NSFL1 cofactor)
- HERC1 (HECT and RLD domain containing E3 ubiquitin protein ligase family member 1)
- PIGH (phosphatidylinositol glycan anchor biosynthesis class H)
- ATP11B (ATPase phospholipid transporting 11B (putative))
- LOC124905557 (eukaryotic translation initiation factor 1A, X-chromosomal)
- PAEP (progestagen associated endometrial protein)
- CNIH1 (cornichon family member 1)

Gene set: CRCGN015_MCF10A.WT.HP_24H:F12
cyclohexylamine.hcl 11.27 um perturbation at 24 h in MCF10A.WT.HP (Carcinogenome)
